Organism: Homo sapiens
Source: Enrichr library LINCS L1000 Chem Pert
Set type: genes differentially expressed after treatment with a drug or compound
Resource: https://clue.io/

Up-regulated or higher (68):
ABHD2, ABL1, AMOT, AP3S2, APRT, ARHGAP28, ARID3B, ASCL1, ASS1, BABAM2, BAIAP3, BATF, BIRC2, BTF3P11, BTNL2, BUB1, C2CD2L, CA12, CACYBP, CBFA2T2, CCT8L2, CCZ1, CDC20, CDC5L, CDK4,
CEP57, CFAP45, CHRDL1, CLEC11A, CLEC4A, CLPX, CLTA, COL1A1, CRBN, CREBBP, CRISP1, CRISP3, CS, DIP2A, DLGAP4, DOCK6, DSG2, EDA, EP400, ERG28, FAM53C, FBXO24, FN1, FOXG1, FOXM1,
FST, GATA2, GNAI3, GNB5, GPR12, H4C4, IDH2, IGHA1, MAIP1, NAXD, NOTCH1, OXSM, PCM1, PLPBP, PROS1, PTK2B, SLC29A1, ULK2

Down-regulated or lower (45):
- ABCA6 (ATP binding cassette subfamily A member 6)
- ABHD2 (abhydrolase domain containing 2, acylglycerol lipase)
- ACSBG1 (acyl-CoA synthetase bubblegum family member 1)
- ACSF2 (acyl-CoA synthetase family member 2)
- ACTL8 (actin like 8)
- AMDHD2 (amidohydrolase domain containing 2)
- APOE (apolipoprotein E)
- APOF (apolipoprotein F)
- APOOL (apolipoprotein O like)
- ARID5B (AT-rich interaction domain 5B)
- ASF1A (anti-silencing function 1A histone chaperone)
- ATP2A3 (ATPase sarcoplasmic/endoplasmic reticulum Ca2+ transporting 3)
- AURKA (aurora kinase A)
- CBLB (Cbl proto-oncogene B)
- CCL5 (C-C motif chemokine ligand 5)
- CD44 (CD44 molecule (IN blood group))
- CDC14B (cell division cycle 14B)
- CHMP1B (charged multivesicular body protein 1B)
- CLDN7 (claudin 7)
- CLN8 (CLN8 transmembrane ER and ERGIC protein)
- CPSF7 (cleavage and polyadenylation specific factor 7)
- CSNK1G1 (casein kinase 1 gamma 1)
- CXCR5 (C-X-C motif chemokine receptor 5)
- EHMT1 (euchromatic histone lysine methyltransferase 1)
- EID1 (EP300 interacting inhibitor of differentiation 1)
- EML3 (EMAP like 3)
- ENPP1 (ectonucleotide pyrophosphatase/phosphodiesterase 1)
- EPB41L2 (erythrocyte membrane protein band 4.1 like 2)
- FAM149B1 (family with sequence similarity 149 member B1)
- FOXN3 (forkhead box N3)
- IFT20 (intraflagellar transport 20)
- INPP5D (inositol polyphosphate-5-phosphatase D)
- ITSN1 (intersectin 1)
- MELK (maternal embryonic leucine zipper kinase)
- MOG (myelin oligodendrocyte glycoprotein)
- NR0B2 (nuclear receptor subfamily 0 group B member 2)
- NUP42 (nucleoporin 42)
- PHC1 (polyhomeotic homolog 1)
- PMP22 (peripheral myelin protein 22)
- PRKCI (protein kinase C iota)
- PTMA (prothymosin alpha)
- SH3BP5 (SH3 domain binding protein 5)
- SYK (spleen associated tyrosine kinase)
- SYNRG (synergin gamma)
- XBP1 (X-box binding protein 1)

Gene list: CPC005 A549 6H-bibu 1361 dihydrochloride-10.0
